Organism: Homo sapiens
Source: Harmonizome dataset LINCS L1000 CMAP Signatures of Differentially Expressed Genes for Small Molecules
Set type: small molecule perturbation
Association: gene-small molecule associations by differential expression of gene following small molecule perturbation
Measurement: gene expression by L1000 assay

Increased expression (46):
RPL31, MINDY1, ANKRD36B, TXNL4B, TPD52L2, IFI27, NPIPB3, LAMC2, MAP7, LRIG1, NR4A2, AZU1, PLCB1, 1060P11.3, MT1X, PILRB, CCL2, PRKCD, SERPINA1, TST, SS18L1, LOC100272216, FOS, ETV1, HNMT,
SOCS2, HERC6, CD44, DENND2D, TNS3, MPO, TBC1D9B, SCD, POU2AF1, IGFBP7, DUSP6, BPTF, TRIB2, HSD17B11, SLC25A6, PDGFD, PCMTD2, FAT1, ELANE, AREG, NOP53

Decreased expression (79):
- KIF20A (kinesin family member 20A)
- DTL (denticleless E3 ubiquitin protein ligase adapter)
- WNT5A (Wnt family member 5A)
- CDK1 (cyclin dependent kinase 1)
- ATF3 (activating transcription factor 3)
- DDIT4 (DNA damage inducible transcript 4)
- SHCBP1 (SHC binding and spindle associated 1)
- EIF4EBP1 (eukaryotic translation initiation factor 4E binding protein 1)
- UCHL1 (ubiquitin C-terminal hydrolase L1)
- IGKC (immunoglobulin kappa constant)
- NEK2 (NIMA related kinase 2)
- AK1 (adenylate kinase 1)
- NUSAP1 (nucleolar and spindle associated protein 1)
- RCAN1 (regulator of calcineurin 1)
- CEP55 (centrosomal protein 55)
- PCLAF (PCNA clamp associated factor)
- TMEM45A (transmembrane protein 45A)
- RGS1 (regulator of G protein signaling 1)
- BRCA1 (BRCA1 DNA repair associated)
- HMGB2 (high mobility group box 2)
- KRT14 (keratin 14)
- KIF4A (kinesin family member 4A)
- DLGAP5 (DLG associated protein 5)
- PTP4A1 (protein tyrosine phosphatase 4A1)
- RFC5 (replication factor C subunit 5)
- EZH2 (enhancer of zeste 2 polycomb repressive complex 2 subunit)
- DCK (deoxycytidine kinase)
- KRT10 (keratin 10)
- AKR1B10 (aldo-keto reductase family 1 member B10)
- FLG (filaggrin)
- PBK (PDZ binding kinase)
- SMC4 (structural maintenance of chromosomes 4)
- TMPO (thymopoietin)
- OIP5 (Opa interacting protein 5)
- BAG3 (BAG cochaperone 3)
- CDKN3 (cyclin dependent kinase inhibitor 3)
- GINS2 (GINS complex subunit 2)
- LUM (lumican)
- PMAIP1 (phorbol-12-myristate-13-acetate-induced protein 1)
- TAGLN2 (transgelin 2)
- FXYD5 (FXYD domain containing ion transport regulator 5)
- CENPU (centromere protein U)
- SNAP25 (synaptosome associated protein 25)
- RRM2 (ribonucleotide reductase regulatory subunit M2)
- TOP2A (DNA topoisomerase II alpha)
- HOXB7 (homeobox B7)
- PSAT1 (phosphoserine aminotransferase 1)
- GATA3 (GATA binding protein 3)
- LMNB1 (lamin B1)
- PLK1 (polo like kinase 1)
- ASNS (asparagine synthetase (glutamine-hydrolyzing))
- APOBEC3B (apolipoprotein B mRNA editing enzyme catalytic subunit 3B)
- MELK (maternal embryonic leucine zipper kinase)
- MCM3 (minichromosome maintenance complex component 3)
- STMN1 (stathmin 1)
- TACC3 (transforming acidic coiled-coil containing protein 3)
- PECAM1 (platelet and endothelial cell adhesion molecule 1)
- CDC6 (cell division cycle 6)
- CCNE2 (cyclin E2)
- PRC1 (protein regulator of cytokinesis 1)
- BTG3 (BTG anti-proliferation factor 3)
- TYMS (thymidylate synthetase)
- CDCA3 (cell division cycle associated 3)
- CENPA (centromere protein A)
- RRM1 (ribonucleotide reductase catalytic subunit M1)
- FCGBP (Fc gamma binding protein)
- NAT1 (N-acetyltransferase 1)
- NCAPG (non-SMC condensin I complex subunit G)
- CCNA2 (cyclin A2)
- KRT17 (keratin 17)
- NIBAN1 (niban apoptosis regulator 1)
- UBE2C (ubiquitin conjugating enzyme E2 C)
- NR3C1 (nuclear receptor subfamily 3 group C member 1)
- BIRC5 (baculoviral IAP repeat containing 5)
- NDC80 (NDC80 kinetochore complex component)
- MCM10 (minichromosome maintenance 10 replication initiation factor)
- SLC7A11 (solute carrier family 7 member 11)
- PTGES (prostaglandin E synthase)
- HMMR (hyaluronan mediated motility receptor)

Set: BRD-K02708799_GSK-1059615_LNCAP_24_h_3.33_um
